Set: LJP005 SKBR3 24H-pelitinib-3.33
Species: Homo sapiens
Database: Enrichr library LINCS L1000 Chem Pert
Set type: genes differentially expressed after treatment with a drug or compound
Resource: https://clue.io/

Up-regulated or higher (65):
KAT6B, NEFL, SLC39A8, PRODH, ANKRD10, ZNF638, TASOR, C2CD5, PLEKHA5, TRIB3, H2BC5, HOXC6, TSC22D1, ELF5, CDK12, ANO1, AHNAK, TSC22D3, CLDN8, CPVL, H2BC12, ARGLU1, ABCC5, KRT19, GOLGA8H,
ANKS1A, TBX2, HNRNPA1, F13A1, PDCD4, GAA, PLCB1, BCL6, TAOK3, ARL6IP5, RHOBTB3, SFRP1, BLNK, EIF4B, GSE1, H2BC12L, SRD5A1, ADGRG1, H2AC6, CLMN, RPL31, TPBG, VAV3, NOTCH2NLA, APOD,
STXBP2, LONP2, CPNE1, RGS10, MGLL, PLCB4, TNC, NDRG1, TRIM2, GALNT12, PAN2, DDIT4, DENND2D, HMG20B, FXR1

Down-regulated or lower (66):
AGPAT5, ATF3, BMP2, BTG3, C1QBP, CASP10, CAV2, CCDC86, CCL2, CCN2, CCND2, CCND3, CCNE1, CD24, CDC25A, CDC42, CDC45, CLU, COL11A1, COL5A1, CORO1A, CRLF1, CXCL10, CXCL11, CXCL8,
DHCR24, DHCR7, DUSP4, EIF5A, FILIP1L, GBP1, GRPEL1, H2AZ2, H4C3, HOPX, IGFBP2, IL32, INHBA, KLK10, KRT17, LCN2, LEPROTL1, LTB, MAFF, MRTO4, MSMO1, MYBL2, PI3, POLR3K, PRSS2,
PSMA6, RFTN1, RRM2, SERPINE1, SLBP, SLC39A14, SLC43A3, SRM, SST, SULF1, TAGLN, TCIM, THBS1, TIMP3, TNFRSF12A, TUBA4A
